# BRD-K80674743

Organism: Homo sapiens
Source: Harmonizome dataset LINCS L1000 CMAP Chemical Perturbation Consensus Signatures
Set type: small molecule perturbation
Association: gene-small molecule associations by differential expression of gene following small molecule perturbation
Measurement: gene expression by L1000 assay

Increased expression (10):
- PLCB3 (phospholipase C beta 3)
- VSTM4 (V-set and transmembrane domain containing 4)
- CEP43 (centrosomal protein 43)
- UQCRB (ubiquinol-cytochrome c reductase binding protein)
- MNS1 (meiosis specific nuclear structural 1)
- IQCK (IQ motif containing K)
- UBFD1 (ubiquitin family domain containing 1)
- NRXN1 (neurexin 1)
- TAT (tyrosine aminotransferase)
- CNOT2 (CCR4-NOT transcription complex subunit 2)

Decreased expression (12):
HPRT1 CAMSAP2 IL10 CDC20 ETNK1 NPEPL1 FGFR2 SERPINI1 KRTAP5-9 PRRG2 METAP1 RPS5
